Silenced gene: TKT
Species: Homo sapiens
Database: CM4AI KOLF21J CRISPRi Gene Perturbation Atlas, Harmonizome

Up-regulated genes (257):
AANAT, ABCB11, ABCG5, ACAA2, ACKR1, ADAM29, ADGB, ADRA1B, AGBL4, ALDH9A1, ALPG, AMBP, AQP3, AQP6, AQP8, ASB15, ASPA, ATP13A4, BCKDK, BCL2L15, BPIFA2, BRK1, BTBD1, C10orf143, C11orf16,
C1QL2, C1QTNF8, C1QTNF9, C20orf202, C6orf132, C8orf89, CACHD1, CALHM3, CAPN14, CARD16, CARNS1, CCDC121, CCDC13, CCDC70, CCR4, CD300LF, CDH17, CDHR5, CDRT4, CEP295, CFAP206, CFAP58, CFAP97D2, CFHR4, CHRNA10,
CHRNG, CHST3, CIITA, CIT, CLDN16, COL11A2, COLEC10, COX4I2, COX7A1, COXFA4L3, CPED1, CRHBP, CRYBB2, CRYGN, CSF3R, CT55, CTAGE9, CTRB1, CYP4F22, CYTH4, DAZL, DBF4B, DBH, DCAF1, DDX51,
DDX53, DEFB1, DEFB106B, DEFB136, DEPP1, DGKK, DHH, DIAPH1, DKK1, DNAI7, DOLPP1, EDDM3A, ENKD1, EPN1, ETV2, FAM167A, FAM185A, FAXC, FCGR3A, FGFR1, FZD1, GALNTL5, GALP, GBA1, GGT5,
GNG5B, GPR35, GPRC5D, GRAPL, GSC, GSDMA, HAND2, HES2, IGLL1, IL36G, INHBC, IPO11, ITGB3, KAT6A, KCNF1, KHDC3L, KLF8, KLHL6, KLK7, KRT14, LANCL1, LAX1, LHB, LHX5, LOC124909439,
LRG1, LRRC71, LRTM3, LY96, MAP3K7CL, MAPK11, MCCC1, MEIKIN, MEPE, MIS18BP1, MLIP, MMP10, MOS, MPIG6B, MPP2, MS4A13, MSX2, MTTP, MYLK4, MYO7A, MYOM3, NCAPD2, NCDN, NCOA7, NEIL3,
NFATC3, NGB, NMBR, NME3, NUP107, OBI1, OLAH, OR2AG1, OR2AJ1, OR56B2, OSGIN2, P4HB, PADI1, PCBD2, PCSK5, PDCD11, PLB1, PNMA6F, PPIL4, PRKG1, PRMT5, PROB1, PRR33, PRR35, PRR4,
PTGS2, PURA, PXK, RDH8, RGS12, RGS22, RND3, RNF11, RNF112, RNF113B, RTL5, RXFP3, SBK2, SFRP4, SH3TC1, SHOX2, SIAH3, SIX2, SLC17A3, SLC22A8, SLC24A4, SLC25A45, SLC35A5, SLC35G5, SLC35G6,
SLC44A4, SLC6A13, SMAD2, SNX18, SOFU1, SPACA5, SPATA22, SPHK1, SPINT4, SRA1, ST3GAL6, ST6GALNAC1, STRC, STX11, SULT2A1, SULT6B1, SYCP3, SYNGR4, TCIM, TGM4, TICRR, TKTL1, TLR7, TMEM119, TMEM139,
TMEM156, TMEM235, TMEM273, TMEM43, TMPRSS7, TNC, TP53AIP1, TPBGL, TPRG1L, TRIM31, TRIM74, TRIM77, TRPM5, TTLL7, TTR, UBE2O, UBE2Q2, UBE2R2, UBQLN2, UBR1, UCP1, UROC1, UTS2, WDCP, WDR17,
WNT11, YPEL4, ZKSCAN4, ZNF430, ZNF705D, ZNF728, ZWILCH
